Gene set: Mitotypes gossypium contents gene, PMC6204043 (Table2)
Species: Homo sapiens
Database: Enrichr library Table Mining of CRISPR Studies
Study: PMC6204043
Set type: hits from tables of published CRISPR screens

Genes (12):
- MT-ATP6 (mitochondrially encoded ATP synthase 6)
- MT-ATP8 (mitochondrially encoded ATP synthase 8)
- MT-CO1 (mitochondrially encoded cytochrome c oxidase I)
- MT-CO2 (mitochondrially encoded cytochrome c oxidase II)
- MT-CO3 (mitochondrially encoded cytochrome c oxidase III)
- MT-ND1 (mitochondrially encoded NADH dehydrogenase 1)
- MT-ND2 (mitochondrially encoded NADH dehydrogenase 2)
- MT-ND3 (mitochondrially encoded NADH dehydrogenase 3)
- MT-ND4 (mitochondrially encoded NADH dehydrogenase 4)
- MT-ND4L (mitochondrially encoded NADH 4L dehydrogenase)
- MT-ND5 (mitochondrially encoded NADH dehydrogenase 5)
- MT-ND6 (mitochondrially encoded NADH dehydrogenase 6)
